Organism: Homo sapiens
Source: Enrichr library HDSigDB Human 2021
Set type: gene signatures collected for Huntington's disease research
Resource: https://www.hdinhd.org/

Genes (224):
AADAC, ABCG5, ABCG8, ACBD5, ACOT13, ACOT4, ACOT7, ACSM3, ACTR6, ACTR8, ADH1A, ADH1B, ADH1C, ADH7, ADI1, AFM, AGMO, AK3, ALB, ALDH2, AMY1A, AMY1B, AMY1C, AMY2A, AMY2B,
ANGEL2, ANKRA2, AP4S1, APLP2, APOA2, APOH, ARL6IP6, ATAD1, ATG3, BBOX1, BCHE, BNIP3, BRAP, BRCA2, CA1, CA8, CAT, CCNI, CCZ1, CCZ1B, CEPT1, CES1, CES1P1, CETN3, CFL2,
CHAC2, CHIC2, CHPT1, CNBP, CNMD, CNN3, COPS2, COQ10A, CREG1, CTAGE1, CTAGE15, CTAGE4, CTAGE6, CTAGE8, CTAGE9, CYP27A1, CYP2A13, CYP2A6, CYP2A7, CYP2C18, CYP2C19, CYP2C9, CYP2D6, CYP2D7, CYP2E1,
DCLRE1A, DHRS7, DIO3OS, DMAC2, DNAJC19, DNASE2B, DPP4, DYM, EEF2, EIF1AX, EIF1AY, EIF2A, EIF2AK1, EIF3E, EIF4A2, ENTPD5, ENY2, ESYT2, F13B, FAF1, FDX1, FIBIN, FKBP3, FNTA, GALM,
GDI2, GHR, GNE, GSTO1, GTPBP10, HDC, HMGB1, HMGN5, HPGD, HSD11B1, HSD17B13, INMT, IRF2, IST1, ITM2B, KCNN2, KLHL21, L2HGDH, LRIT2, LYPLA1, MAF1, MAFF, MAP1LC3B, MAP1LC3B2, MBD2,
ME1, MIA2, MME, MPC2, MRPS35, MTX2, NDEL1, NDFIP1, NDFIP2, NGLY1, NIPSNAP2, NR1I3, NSMCE4A, NUDT19, OAZ1, OSBPL1A, PABPC1, PABPC3, PBLD, PDE3B, PDK1, PELI1, PERP, PGM1, PGRMC1,
PHF14, PLEKHF1, PLPP3, PLTP, PNPLA2, PPARA, PPP1R3G, PPP2R2D, PTS, RAB11A, RAB11FIP2, RAB43, RAB9A, RAC1, RBM7, RBP4, RDH14, RDH16, RETREG2, REXO5, RGS16, RILP, RNF128, RNF13, RNF130,
SERBP1, SFTPA1, SFTPA2, SIRT3, SLC10A1, SLC16A7, SLC22A10, SLC22A25, SLC22A9, SLC25A16, SLC25A33, SLC2A2, SLC60A2, SMAD9, SORD, STBD1, SUGCT, SUMO1, SYAP1, SYCP3, SYNJ2BP, SYPL1, TFAM, TFB2M, TK1,
TMBIM6, TMEM126B, TMEM183A, TMEM183BP, TMT1A, TOMM40L, TOX, TRIT1, TXNIP, UBAP1, UBE2D3, UBE2R2, UGT1A3, UGT1A4, UGT1A5, UGT1A6, UMAD1, UOX, YIPF4, ZCCHC24, ZKSCAN1, ZNF385B, ZNF606, ZPR1

Gene set: Liver RNA M41 Module (Lightsteelblue1) PMID26900923
Study: PMID:26900923
